Organism: Homo sapiens
Source: Enrichr library LINCS L1000 Chem Pert
Set type: genes differentially expressed after treatment with a drug or compound
Resource: https://clue.io/

Up-regulated or higher (54):
AAGAB, AAMDC, ACVR1B, AP3S2, APOF, ARHGAP33, ATP6V1D, BAZ2A, BBS9, BRAP, CASP6, CDK1, CEP104, CLCNKB, CRTC1, DPT, DTNA, FGA, FGFR2, FOXM1, GDPD5, GNL3L, GPHN, HAVCR1, HERC6,
HRH3, HTR3A, IFI16, IFT81, IGFBP6, IGSF3, INHBE, KCTD14, KIF17, KNOP1, LDHC, LOC100134713, MAP2K2, MCM3, MEIS3P1, MTMR7, NBR1, NCR3, NFX1, NPM1, NRG1, NTRK2, NYX, PPP1CA, PPP2R5D,
PRRC2C, SKP1, SLC13A4, TDRD3

Down-regulated or lower (62):
- SENP6 (SUMO specific peptidase 6)
- ACTN2 (actinin alpha 2)
- IGFBP1 (insulin like growth factor binding protein 1)
- ALDOA (aldolase, fructose-bisphosphate A)
- MYO1F (myosin IF)
- ACAT2 (acetyl-CoA acetyltransferase 2)
- ABL1 (ABL proto-oncogene 1, non-receptor tyrosine kinase)
- CACYBP (calcyclin binding protein)
- SGCB (sarcoglycan beta)
- GMNN (geminin DNA replication inhibitor)
- ACSM1 (acyl-CoA synthetase medium chain family member 1)
- KHDC4 (KH domain containing 4, pre-mRNA splicing factor)
- CPNE3 (copine 3)
- NOP14-AS1 (NOP14 antisense RNA 1)
- CENPM (centromere protein M)
- CASP2 (caspase 2)
- ATF7IP (activating transcription factor 7 interacting protein)
- HADH (hydroxyacyl-CoA dehydrogenase)
- EED (embryonic ectoderm development)
- CBFA2T2 (CBFA2/RUNX1 partner transcriptional co-repressor 2)
- NAXD (NAD(P)HX dehydratase)
- CLEC1B (C-type lectin domain family 1 member B)
- RBM15B (RNA binding motif protein 15B)
- IGFBP2 (insulin like growth factor binding protein 2)
- CRBN (cereblon)
- DNAJC9 (DnaJ heat shock protein family (Hsp40) member C9)
- PRL (prolactin)
- CCKAR (cholecystokinin A receptor)
- PDIA6 (protein disulfide isomerase family A member 6)
- HMGCR (3-hydroxy-3-methylglutaryl-CoA reductase)
- DUSP4 (dual specificity phosphatase 4)
- DYNLL1 (dynein light chain LC8-type 1)
- CCL4 (C-C motif chemokine ligand 4)
- GOSR2 (golgi SNAP receptor complex member 2)
- ALDH9A1 (aldehyde dehydrogenase 9 family member A1)
- RRP8 (ribosomal RNA processing 8)
- CA12 (carbonic anhydrase 12)
- AMFR (autocrine motility factor receptor)
- GDI2 (GDP dissociation inhibitor 2)
- FLAD1 (flavin adenine dinucleotide synthetase 1)
- ZNF586 (zinc finger protein 586)
- MSH6 (mutS homolog 6)
- NTRK2 (neurotrophic receptor tyrosine kinase 2)
- DYRK1B (dual specificity tyrosine phosphorylation regulated kinase 1B)
- CEP97 (centrosomal protein 97)
- CDK2 (cyclin dependent kinase 2)
- BCL6 (BCL6 transcription repressor)
- GMFB (glia maturation factor beta)
- DBP (D-box binding PAR bZIP transcription factor)
- CNOT4 (CCR4-NOT transcription complex subunit 4)
- DDX28 (DEAD-box helicase 28)
- CHD3 (chromodomain helicase DNA binding protein 3)
- CREB1 (cAMP responsive element binding protein 1)
- ITCH (itchy E3 ubiquitin protein ligase)
- EP400 (E1A binding protein p400)
- ARHGAP28 (Rho GTPase activating protein 28)
- GFRA2 (GDNF family receptor alpha 2)
- CCHCR1 (coiled-coil alpha-helical rod protein 1)
- ACTG1 (actin gamma 1)
- HSPA13 (heat shock protein family A (Hsp70) member 13)
- COPS7B (COP9 signalosome subunit 7B)
- HNRNPH2 (heterogeneous nuclear ribonucleoprotein H2)

Gene list: CPC014 NPC 24H-s1266-10.0
